Organism: Mus musculus
Source: Enrichr library HDSigDB Mouse 2021
Set type: gene signatures collected for Huntington's disease research
Resource: https://www.hdinhd.org/

Genes (404):
Abcf2, Acbd3, Adam9, Adnp, Aebp2, Aftph, Agfg1, Ahsa1, Akirin1, Amz2, Ankib1, Ankrd12, Ankrd13c, Ankrd50, Ap1g1, Ap2b1, Ap5m1, Appl1, Arf6, Arhgap12, Arid2, Arid4a, Arih1, Arpc5, Asb7,
Atg2b, Atl2, Atp13a3, Bag2, Bag5, Bclaf3, Birc2, Bpnt1, Braf, Btbd8, Calr, Camsap2, Capn7, Casp8ap2, Cbll1, Ccdc127, Cdadc1, Cdc5lrt1, Cdc73, Cdh11, Cdk7, Cebpz, Cep83, Chsy1, Cipc,
Clint1, Clk1, Clk4, Cmc2, Cnot4, Cnot9, Cog4, Cog6, Cpd, Cpsf6, Creb1, Crebrf, Crnkl1, Csgalnact2, Csnk1a1, Ctcf, Ctdspl2, Daam1, Dcaf12, Dcun1d2, Dcun1d3, Ddx10, Ddx19b, Ddx21, Ddx31,
Ddx50, Dennd5b, Derl2, Desi2, Dgcr8, Dhx15, Dhx29, Dimt1, Dlg1, Dlg3, Dmxl1, Dnaja4, Dnajb11, Dnajb4, Dnajc2, Dnttip2, Donson, Dyrk1a, E2f3, E2f6, Eaf1, Edem3, Edrf1, Eea1, Ehd3,
Eif1b, Eif3a, Eif4e2, Elovl4, Eri1, Erlin1, Ero1a, Etnk1, Exog, Fam117b, Fam220a, Fam91a1, Fam98a, Fbxo28, Fbxo33, Fcho2, Fchsd2, Fem1b, Fkbp4, Fli1, Fndc3a, Fsd1l, G2e3, G3bp1, Gdap2,
Ggnbp2, Glmn, Gnai3, Gnb5, Golph3, Gpbp1l1, Gtf2e2, Gtf3c4, Gtpbp4, Gzf1, Haus3, Heca, Herc4, Hipk3, Hnrnpa2b1, Hnrnph1, Hnrnpul2, Hs2st1, Hsp90ab1, Hsp90b1, Hspa13, Hspa8, Hsph1, Ing3, Ints6,
Isg20l2, Itch, Jmy, Kansl1l, Katna1, Kbtbd2, Kif3b, Klhdc10, Klhl28, Klhl8, Kpna6, Krit1, Lclat1, Lemd3, Lgalsl2, Lig4, Lin54, Lipa, Lrrk2, Lrrtm2, Lsm14a, Lztfl1, Map4k3, Mbnl1, Mdm2,
Med14, Med7, Metap1, Mettl6, Mex3c, Mief1, Mims1, Mindy2, Mis12, Morc3, Mphosph10, Mphosph8, Msh6, Msl1, Mtmr1, Mtmr2, Myadm, Myo9a, Nasp, Ncbp1, Ncbp3, Nck1, Neurod6, Nkrf, Nol10,
Nop58, Nr1d2, Nr3c1, Nras, Nsrp1, Nudt5, Nufip2, Nup50, Ociad2, Orc4, Osbp, Osbpl6, Osbpl8, Pank2, Pank3, Parg, Patl1, Pcf11, Pcgf6, Pcyt1a, Pde4d, Pdia3, Pdia6, Pdzd8, Peli1,
Phf23, Phospho2, Phtf2, Pias2, Picalm, Pigf, Pik3ca, Pik3r3, Plekha3, Plekha8, Pold3, Ppat, Ppig, Ppp2r5a, Ppp4r3a, Ppp6r3, Pptc7, Prkag2, Prpf18, Psmd11, Psme4, Ptchd1, Pten, Pum3, Pwwp2a,
Qtrt2, Rab23, Rabep1, Ranbp2, Ranbp9, Rap2a, Rasgef1a, Rb1cc1, Rbbp5, Rbm18, Rbm27, Rbm41, Rbm6, Rc3h2, Rfx7, Ric8b, Rif1, Ripor2, Rmnd5a, Rnf103, Rnf111, Rnf185, Rnf4, Rnf6, Rnft1,
Rock2, Rp2, Rpgrip1l, Rpl7l1, Rprd1b, Rprd2, Rps6kb1, Rrn3, Rsbn1, Rsbn1l, Rsf1, Rybp, Samd8, Samtor, Sclt1, Scn3b, Sec23ip, Senp5, Senp6, Senp8, Serinc3, Sin3a, Siral2, Sirt1, Slain2,
Slc25a36, Slc30a5, Slc35f3, Slc38a2, Slc4a1ap, Slc72a1, Slmap, Sltm, Smad5, Smap2, Smarca5, Smarcad1, Smarcc1, Smc3, Smchd1, Smurf2, Snrnp48, Snx14, Sos1, Sos2, Spast, Spire1, Srfbp1, Srsf10, Srsf7,
St7, Stag2, Stambpl1, Stim2, Stip1, Stt3b, Swt1, Synj2bp, Tab2, Taf12, Tbc1d14, Tbk1, Tent4b, Tex10, Tgs1, Thap2, Tmed8, Tmem127, Tmem170b, Tmem185a, Tmem200a, Tmem38b, Tmem64, Tmem67, Tmtc3,
Tnks2, Tnpo3, Togaram1, Tollip, Tox4, Tra2a, Trappc8, Trim2, Trim33, Trmt1l, Tsr1, Ttc21b, Ttpal, Tut7, Ubap1, Ube4a, Ubfd1, Ubxn4, Ubxn7, Upf2, Usp12, Usp15, Usp27x, Usp37, Usp38,
Usp47, Usp7, Uspl1, Utp15, Utp4, Vcpip1, Vezf1, Virma, Wapl, Wasl, Wdr26, Wdr3, Wdr5, Xpo1, Ythdc1, Ythdc2, Ythdf1, Ythdf3, Zbtb26, Zbtb33, Zbtb44, Zbtb8b, Zc3h12c, Zdhhc9, Zfp62,
Zfyve9, Zmat3, Zmym2, Zup1

Gene set: Cortex RNA M15 Module (Midnightblue) PMID26900923
Study: PMID:26900923
